Gene set: CPC006 T3M10 6H-b675700.cdx-0.04
Species: Homo sapiens
Database: Enrichr library LINCS L1000 Chem Pert
Set type: genes differentially expressed after treatment with a drug or compound
Resource: https://clue.io/

Up-regulated or higher (88):
ABCD3 ADCYAP1 ADH5 ADRA1A ADRA2C AGK AIRIM AK2 ALPK1 AMZ2 ANKRD12 APOE APOOL AQP1 ASAH1 ASRGL1 ASXL2 ATP1A1 ATP2C1 ATXN10 BICD2 BIRC5 BRD3OS BSPRY BTD
BTNL2 C5 CAPZA2 CASP1 CCL25 CCND3 CD81 CDHR1 CETN1 CFH CLDN7 CLN3 CLN5 CMAS CNTN1 COG7 CTRB2 CXCL10 DBH DHRS2 DICER1 DNAH17 DNASE1L1 DTNA EMC7
EML3 FAM234B FOXC2 GAS2 GINS3 GLUD2 GYS1 HAVCR1 HERC6 HFE HNF4G HSP90B1 HSPH1 IGHM KIF5C LAMB4 MELK NOS3 NREP NTRK2 PHGDH PHKB PNLIPRP2 POLG2 PSMC6
PTK2B RITA1 RNH1 RPL39L SLC27A3 SMYD3 TMCO1 UBE2C UBE3B ZNF586 ZNF821 ZNF83 ZWINT

Down-regulated or lower (102):
- ISL1 (ISL LIM homeobox 1)
- ZSCAN16 (zinc finger and SCAN domain containing 16)
- ANGEL2 (angel homolog 2)
- APC2 (APC regulator of Wnt signaling pathway 2)
- ZNF93 (zinc finger protein 93)
- ALG12 (ALG12 alpha-1,6-mannosyltransferase)
- ZPBP (zona pellucida binding protein)
- ZP2 (zona pellucida glycoprotein 2)
- AICDA (activation induced cytidine deaminase)
- COPE (coat protein complex I subunit epsilon)
- ARHGEF17 (Rho guanine nucleotide exchange factor 17)
- ZRSR2 (zinc finger CCCH-type, RNA binding motif and serine/arginine rich 2)
- ZSCAN12 (zinc finger and SCAN domain containing 12)
- DCTN1 (dynactin subunit 1)
- ZNHIT6 (zinc finger HIT-type containing 6)
- BMP7 (bone morphogenetic protein 7)
- PRPF18 (pre-mRNA processing factor 18)
- CALM1 (calmodulin 1)
- CREB1 (cAMP responsive element binding protein 1)
- CHRNG (cholinergic receptor nicotinic gamma subunit)
- RUVBL1 (RuvB like AAA ATPase 1)
- CAPN9 (calpain 9)
- CTTN (cortactin)
- RASGRF1 (Ras protein specific guanine nucleotide releasing factor 1)
- ASMT (acetylserotonin O-methyltransferase)
- BRD4 (bromodomain containing 4)
- KBTBD11 (kelch repeat and BTB domain containing 11)
- FERMT2 (FERM domain containing kindlin 2)
- C1QL1 (complement C1q like 1)
- ZYX (zyxin)
- ASH1L (ASH1 like histone lysine methyltransferase)
- IDH3G (isocitrate dehydrogenase (NAD(+)) 3 non-catalytic subunit gamma)
- CNOT7 (CCR4-NOT transcription complex subunit 7)
- BMP10 (bone morphogenetic protein 10)
- ZNF787 (zinc finger protein 787)
- ARIH1 (ariadne RBR E3 ubiquitin protein ligase 1)
- SKIC2 (SKI2 subunit of superkiller complex)
- CASP6 (caspase 6)
- ZNF84 (zinc finger protein 84)
- NCK2 (NCK adaptor protein 2)
- ACTR5 (actin related protein 5)
- BMP3 (bone morphogenetic protein 3)
- POLR1HASP (POLR1H antisense, pseudogene)
- STAT5B (signal transducer and activator of transcription 5B)
- ZNF839 (zinc finger protein 839)
- CACNB2 (calcium voltage-gated channel auxiliary subunit beta 2)
- ARHGAP25 (Rho GTPase activating protein 25)
- MSH6 (mutS homolog 6)
- ZNF79 (zinc finger protein 79)
- NTRK2 (neurotrophic receptor tyrosine kinase 2)
- H2BC8 (H2B clustered histone 8)
- ZNHIT3 (zinc finger HIT-type containing 3)
- MOCS2 (molybdenum cofactor synthesis 2)
- CYP2A7 (cytochrome P450 family 2 subfamily A member 7)
- ZNHIT1 (zinc finger HIT-type containing 1)
- APOC4 (apolipoprotein C4)
- ZNF783 (zinc finger protein 783)
- INPP1 (inositol polyphosphate-1-phosphatase)
- CCKBR (cholecystokinin B receptor)
- RAB27A (RAB27A, member RAS oncogene family)
- ITFG2 (integrin alpha FG-GAP repeat containing 2)
- DAXX (death domain associated protein)
- BOLA1 (bolA family member 1)
- CEP57 (centrosomal protein 57)
- MTERF3 (mitochondrial transcription termination factor 3)
- EFNA4 (ephrin A4)
- ERG (ETS transcription factor ERG)
- ATAD2 (ATPase family AAA domain containing 2)
- CDKN2D (cyclin dependent kinase inhibitor 2D)
- DCAF8 (DDB1 and CUL4 associated factor 8)
- ITIH4 (inter-alpha-trypsin inhibitor heavy chain 4)
- OXCT1 (3-oxoacid CoA-transferase 1)
- CLEC2B (C-type lectin domain family 2 member B)
- AKAP9 (A-kinase anchoring protein 9)
- AFM (afamin)
- CHIC2 (cysteine rich hydrophobic domain 2)
- OLFML2B (olfactomedin like 2B)
- ZNRF4 (zinc and ring finger 4)
- PDE4DIP (phosphodiesterase 4D interacting protein)
- ASAP3 (ArfGAP with SH3 domain, ankyrin repeat and PH domain 3)
- ADK (adenosine kinase)
- TOR1AIP1 (torsin 1A interacting protein 1)
- DIAPH1 (diaphanous related formin 1)
- IKBKE (inhibitor of nuclear factor kappa B kinase subunit epsilon)
- IKBKB (inhibitor of nuclear factor kappa B kinase subunit beta)
- HLA-DRA (major histocompatibility complex, class II, DR alpha)
- DYRK1B (dual specificity tyrosine phosphorylation regulated kinase 1B)
- EGFR (epidermal growth factor receptor)
- BAIAP2 (BAR/IMD domain containing adaptor protein 2)
- ZNHIT2 (zinc finger HIT-type containing 2)
- JMJD6 (jumonji domain containing 6, arginine demethylase and lysine hydroxylase)
- ATP9A (ATPase phospholipid transporting 9A)
- FAM53B (family with sequence similarity 53 member B)
- ASGR2 (asialoglycoprotein receptor 2)
- BET1 (Bet1 golgi vesicular membrane trafficking protein)
- ATP5PD (ATP synthase peripheral stalk subunit d)
- BRCA2 (BRCA2 DNA repair associated)
- CDK2 (cyclin dependent kinase 2)
- ZZEF1 (zinc finger ZZ-type and EF-hand domain containing 1)
- LINC01565 (long independently transcribed non-coding RNA 1565)
- LPGAT1 (lysophosphatidylglycerol acyltransferase 1)
- NRF1 (nuclear respiratory factor 1)
